Organism: Homo sapiens
Source: Harmonizome dataset LINCS L1000 CMAP Signatures of Differentially Expressed Genes for Small Molecules
Set type: small molecule perturbation
Association: gene-small molecule associations by differential expression of gene following small molecule perturbation
Measurement: gene expression by L1000 assay

Increased expression (28):
- 1060P11.3
- AHNAK (AHNAK nucleoprotein)
- ALDOA (aldolase, fructose-bisphosphate A)
- ASRGL1 (asparaginase and isoaspartyl peptidase 1)
- BCL6 (BCL6 transcription repressor)
- CA2 (carbonic anhydrase 2)
- DNAJA3 (DnaJ heat shock protein family (Hsp40) member A3)
- DUT (deoxyuridine triphosphatase)
- ESR1 (estrogen receptor 1)
- FOLR1 (folate receptor alpha)
- GNB5 (G protein subunit beta 5)
- IRF8 (interferon regulatory factor 8)
- LGALS3 (galectin 3)
- LOC100505650
- MBP (myelin basic protein)
- NFKBIA (NFKB inhibitor alpha)
- NRCAM (neuronal cell adhesion molecule)
- PAN2 (poly(A) specific ribonuclease subunit PAN2)
- PLA2G4A (phospholipase A2 group IVA)
- RPL38 (ribosomal protein L38)
- RUFY3 (RUN and FYVE domain containing 3)
- SCGB2A2 (secretoglobin family 2A member 2)
- SH3YL1 (SH3 and SYLF domain containing 1)
- STAT1 (signal transducer and activator of transcription 1)
- TEX10 (testis expressed 10)
- TFRC (transferrin receptor)
- WSB1 (WD repeat and SOCS box containing 1)
- ZNF331 (zinc finger protein 331)

Decreased expression (47):
- ADCY1 (adenylate cyclase 1)
- AKR1B1 (aldo-keto reductase family 1 member B)
- ALDH1A3 (aldehyde dehydrogenase 1 family member A3)
- AXL (AXL receptor tyrosine kinase)
- B4GALT5 (beta-1,4-galactosyltransferase 5)
- CCR7 (C-C motif chemokine receptor 7)
- CEACAM6 (CEA cell adhesion molecule 6)
- CLEC2B (C-type lectin domain family 2 member B)
- COL4A5 (collagen type IV alpha 5 chain)
- CSGALNACT1 (chondroitin sulfate N-acetylgalactosaminyltransferase 1)
- CYTIP (cytohesin 1 interacting protein)
- DKK1 (dickkopf Wnt signaling pathway inhibitor 1)
- DNAJB6 (DnaJ heat shock protein family (Hsp40) member B6)
- EIF2S3 (eukaryotic translation initiation factor 2 subunit gamma)
- EIF5 (eukaryotic translation initiation factor 5)
- EVI2B (ecotropic viral integration site 2B)
- FBLN1 (fibulin 1)
- FHL1 (four and a half LIM domains 1)
- FXYD3 (FXYD domain containing ion transport regulator 3)
- GGH (gamma-glutamyl hydrolase)
- GNG11 (G protein subunit gamma 11)
- HLA-DQA1 (major histocompatibility complex, class II, DQ alpha 1)
- ID1 (inhibitor of DNA binding 1)
- JCHAIN (joining chain of multimeric IgA and IgM)
- KRT6A (keratin 6A)
- KRT6B (keratin 6B)
- KRT81 (keratin 81)
- LAMB1 (laminin subunit beta 1)
- LUM (lumican)
- LYPLA1 (lysophospholipase 1)
- MAGEA3 (MAGE family member A3)
- MAGEA6 (MAGE family member A6)
- MELK (maternal embryonic leucine zipper kinase)
- MGP (matrix Gla protein)
- MYH11 (myosin heavy chain 11)
- PDE4B (phosphodiesterase 4B)
- PLAT (plasminogen activator, tissue type)
- POSTN (periostin)
- PTP4A1 (protein tyrosine phosphatase 4A1)
- S100A7 (S100 calcium binding protein A7)
- SOAT1 (sterol O-acyltransferase 1)
- SPINK1 (serine peptidase inhibitor Kazal type 1)
- SRPX (sushi repeat containing protein X-linked)
- TM4SF1 (transmembrane 4 L six family member 1)
- TNFRSF10B (TNF receptor superfamily member 10b)
- TPM2 (tropomyosin 2)
- VEGFC (vascular endothelial growth factor C)

Gene list: BRD-K76969307_CG-930_HA1E_24_h_10_um
